# Clobetasol Embryonic stem cells 6 hrs GSE63804

Organism: Mus musculus
Source: Enrichr library RNA-Seq Disease Gene and Drug Signatures from GEO
Set type: genes differentially expressed between conditions of a GEO RNA-seq study
Resource: http://www.ncbi.nlm.nih.gov/geo/

Up-regulated or higher (498):
Tcim, Aacs, Abca1, Abr, Acaca, Acap3, Acat2, Acly, Aco2, Acot11, Acsbg1, Acsl3, Acsl4, Acss2, Adamts12, Add3, Adipor2, Adora1, Ahcyl1, AI464131, Akap12, Aldh6a1, Aldoa, Aldoc, Amotl2,
Ank2, Anxa6, Ap2s1, Ap3d1, Apba2, Aplp1, Aplp2, Apobec3, Arhgap21, Arhgap29, Arhgap31, Arhgdia, Arl6ip1, Astn2, Atp1a2, Atp1b2, Atp2a2, Atp5mg, Atp6v0a1, Atp6v0e, Atp6v1a, Atrnl1, Azin1, B2m, Bak1,
Bcl2l1, Bcl6, Bhlhe40, Bin1, Birc6, Bsg, Grcc10, Cachd1, Cadm1, Calcoco1, Calm3, Calr, Camk2a, Capn10, Capn5, Capns1, Casp3, Cby1, Ccdc141, Ccdc6, Cd109, Cdh13, Cdk5, Cdkn1a, Chchd2,
Chd9, Chka, Chst2, Ckb, Clcn6, Copa, Copg1, Coro1c, Cotl1, Cpe, Creld2, Crip2, Crmp1, Cry1, Csnk2b, Cspg4, Csrp1, Cst3, Ctsd, Cyp51, Dcpp2, Dennd2a, Dgkd, Dgkz, Dhcr24,
Dhcr7, Dlg5, Dnajb11, Dnajc3, Dner, Dnpep, Dpysl2, Dst, Dusp6, Dynlrb1, Dynlt1a, Dynlt1b, Dynlt1f, Ebp, Echdc1, Eef1a1, Eef2, Eef2k, Ehd3, Eif4a-ps4, Elmo1, Elob, Elovl5, Elovl6, Erbb4,
Erdr1x, Ermard, Esyt2, Etnk1, Ezr, Fabp5, Fads1, Fads2, Fam107a, Fam181b, Fam219a, Farp1, Fasn, Fdft1, Fdps, Fkbp14, Fkbp5, Foxo3, Fry, Fryl, Fth1, Fyn, Galnt16, Gapdh, Gcat,
Gclc, Gdpd3, Gfpt2, Glcci1, Glul, Gm10052, Gm10163, Kpna2rt, Gm10359, Uba52rt, Gm12671, Idi1-ps1, Gm15427, Atp6v0c-ps2, GM20388, Gm28635, Gm2a, Gm4202, Gm5641, Gm6166, Gm6311, Gm6969, Gm7332, Gm7336, Gm7536,
Gm8186, Gm9794, Gm9843, Gna13, Gnas, Gnb2, Gng12, Gpam, Gpd1, Gpm6b, Gprc5b, Gpx4, Gria2, Grik2, Grip2, Gstm1, H2-K1, H2ax, Heatr5b, Hepacam, Hes6, Hexim1, Hif3a, Hip1, Hipk1,
Hmbox1, Hmgcr, Hmgcs1, Hnrnpa0, Hsd17b4, Hsd17b7, Hsp90b1, Hspa5, Htr3a, Iars1, Idh1, Idh2, Idi1, Ifrd1, Igfbp2, Igfbp3, Igsf8, Ik, Insig1, Irf2bp2, Itgav, Itm2b, Itpkb, Itpr1, Itprid2,
Jund, Kcnn2, Kcnt1, Kif1a, Kif1b, Kif3c, Kif5b, Kifc1, Klc1, Klf13, Klf15, Klf6, Klf9, Lamb1, Lamc1, Lbr, Ldhb, Ldlr, Lfng, Lgalsl, Lifr, Lims1, Lpcat1, Lpcat3, Lpin1,
Lrp2, Lrp6, Lrrc8a, Lsamp, Lss, Manf, Map7d2, Matn2, Mbnl2, Mcur1, Mdh1, Med24, Megf9, Meis1, Mertk, Mfsd2a, Mical2, Mid1ip1, Mlec, Mlf2, Mon2, Mpdz, Msmo1, mt-Co3, Mt1,
Mt2, Mt3, Mtmr4, Mvd, Mvk, Myh9, Myl12b, Myl6, Myo18a, Nampt, Nde1, Ndrg2, Ndufa6, Ndufa8, Nedd8, Nedd9, Nell2, Nfkbiz, Nipbl, Nkd2, Nmnat2, Nnat, Notch2, Npc2, Nrxn2,
Nsdhl, Nudt9, Nup50, Ocrl, Olfm2, Olig1, Olig2, Os9, Pank1, Pank3, Papss1, Paqr8, Pcmtd1, Pcyt2, Pde2a, Pdgfra, Pdia4, Pdia6, Pdp2, Peg10, Peg3, Per1, Per2, Pfkm, Pgd,
Phactr3, Phgdh, Piezo2, Pik3c2a, Pik3r1, Pim3, Pip4p1, Pkm, Pknox2, Plcd4, Plk2, Plpp3, Plxnb2, Pmp22, Pmvk, Por, Pou3f3, Ppib, Ppme1, Ppp1cc, Ppp1r14b, Ppp1r3c, Ppp5c, Prdx6, Prr5,
Prune2, Psap, Psat1, Ptgfrn, Ptms, Ptpn13, Ptpra, Ptprm, Rab3a, Rab7, Ralgds, Ralgps1, Ranbp9, Raver2, Rnf145, Rpl10a, Rpl11, Rpl13, Rpl15-ps2, Rpl18, Rpl18a, Rpl23a, Rpl28, Rpl3-ps1, Rpl31,
Rpl31-ps8, Rpl36, Rpl36a-ps2, Rpl37, Rpl37a, Rpl41, Rps11, Rps12, Rps15, Rps16, Rps16-ps2, Rps18, Rps20, Rps21, Rps23, Rps28, Rps3a2, Rps6-ps4, Rrp1, Rsf1, Rtkn, Rxra, S100a10, Sbf2, Sc5d,
Scarb1, Scd1, Scrg1, Sdc4, Sec13, Secisbp2l, Selenok, Selenop, Sema3d, Serf2, Serinc3, Sesn1, Sesn3, Setd7, Sfr1, Sgk1, Sgsm1, Sigmar1, Sipa1l2, Slc25a1, Slc25a4, Slc38a2, Slc3a2, Slc8a2, Smarca2,
Smc5, Smox, Smpd3, Snd1, Sod1, Sparcl1, Spire1, Spry1, Sptan1, Sqle, Sqstm1, Srebf1, Srebf2, Ssx2ip, Stard4, Stat3, Sulf2, Supt5, Susd6, Sv2c, Taf1, Tecr, Tef, Thra, Timp4,
Tkt, Tlcd1, Tm7sf2, Tmc7, Tmcc3, Tmed9, Tmem176b, Tmem50b, Tmsb10, Tmx1, Tnfrsf21, Tnks, Tnpo1, Tns3, Tob2, Tollip, Tom1l2, Tprn, Traf4, Trim9, Trp53inp1, Trp53inp2, Tsc22d3, Tsc22d4, Tsen34,
Ttyh3, Tuba1a, Tubb2a, Tubb2b, Ubap2l, Usp1, Usp20, Usp54, Utp14b, Utrn, Vash1, Vcan, Vim, Wbp2, Xylt1, Zbed6, Zbtb16, Zcchc24, Zeb1, Zfp521, Zhx1, Zhx3, Zwint

Down-regulated or lower (495):
Dock1, Cnp, Rpl27-ps3, Sez6, Mex3a, Trp53bp1, Gm15459, Morc2a, Reep3, Mvb12b, Ccnl2, Pabpc1, Rcc2, Ywhab, Adgrg1, Marcksl1, Tor1aip2, Sez6l, Eif4g2, Hacd3, Tcp1, Cntn1, Egfr, Pcdhgc3, Hspa4,
Ddx6, Pkia, Dhx9, Klhl13, Srsf1, Naa50, Rcn2, Mtss2, Tspan6, Gm29216, Dnaja1, Rpl13a, Srsf5, Lmnb1, Rps25, Chtop, Gm10175, Cmtm4, Pogk, Ube2i, Actg1, Rps4x, Tubb5, Sh3d19, Csnk1a1,
Mdn1, Parp1, Psmd2, Pgpep1, Serpine2, Cdk2ap1, Psip1, Slc25a5, Ube2d3, Dcx, Brd2, Fxyd6, Mtss1, Adcy2, Ehmt2, Ywhae, Laptm4a, Vps37b, Dll1, Nopchap1, Atxn10, Nono, Nckap1, Rpl32, Ap1g1,
Ptp4a2, Polg, Mtap, Mtmr3, Nlgn2, Zfr, Khdrbs1, Hnrnpdl, Prkd3, Asrgl1, Rpl3, Hnrnpa3, Nsd1, Spag9, Col11a1, Tpm1, Rad23b, Ntrk2, Ptn, Rpl4, Enc1, Cltc, Midn, Fbxo11, Rpl7a,
Igsf9b, Rac1, Prrc2a, Astn1, Inppl1, Tril, Eef1d, Trim28, Adgrb2, Hspd1, Ilf3, Rbbp4, Amd1, Tm9sf3, Actr3, Afdn, Aif1l, Abce1, Ckap5, Hnrnpf, Eif4g1, Tub, Bpgm, Tcf12, Vars1,
Nkain1, Nap1l4, Kdm3a, Rubcn, Hnrnpa1, Nova1, D630045J12Rik, Fus, Gm15500, Gm12191, Gsk3b, Spast, Lrch3, Mfge8, Ncald, Nol4l, Mprip, Sox8, Eif4h, Matr3, Epb41, G3bp1, Psme3, Selenot, Rpl9,
Lrrn1, Npepps, Cct2, Snx5, Ddb1, mt-Atp6, Plxnb1, Slc6a1, Hmgb3, Rps6, Ran, Atp5f1b, Rab31, Mtpn, Fchsd2, Son, mt-Atp8, St13, Sall2, Ppp1ccb, B3gat1, Setd5, Hnrnpc, Nsd2, Map4k4,
Rpl10a-ps1, Purb, Hif1a, Neto2, Hnrnpr, Csde1, Ptp4a1, Hnrnpk, Gmfb, Cdc42se2, Slc1a3, Pgk1, Ptprs, Myh10, Adcyap1r1, Sfpq, Ctnnd1, Cspg5, Hnrnpu, Prkar1a, Bpnt2, Mtch2, Pgrmc1, Csnk2a1, Hadhb,
Luc7l, Metrn, Eid1, mt-Nd2, Rbm3, Ttc3, Rps14, Igfbp5, Slc1a1, Wdr1, Itgb1, Prdx2, mt-Cytb, Actb, Gdi2, Wsb1, Mapre1, Skp1, Atp5f1c, Bmpr2, Sh3bp4, Gpcpd1, mt-Nd5, Stmn1, Sema5a,
Oaz1, Wdr82, BC005537, Fmnl2, mt-Nd4, Ptprz1, Atp6-ps, Macf1, Ncan, Ipo7, Srsf3, Cct5, Tnc, B3gat2, Dcaf7, Fez1, Sumo2, Eif4a2, Nucleolin, Slc22a23, Gas7, Gm21092, Rap1gap, Bzw1, Copz1,
Eno1, Plat, Morf4l1, Rack1, Ptprg, Nacc2, Zfp41, Cnbp, Acss1, Cct8, Gm28437, Gpr17, Cdk5rap2, Tardbp, Agrn, Rab2a, Rpl8, Ncoa4-ps, Pik3r3, Cct3, Gpm6a, Gpt2, Itm2c, Rps12-ps3, Gm28661,
Timp2, Cand1, Prmt1, Ppp1cb, Ccni, Sgpl1, Sbf1, Mdm4, Sall1, Smarcc2, Btg2, Ganab, Chd4, Hnrnph1, Pgam1, Arl4a, Pxdn, Sdc3, Atp5f1a, mt-Nd4l, Flna, Mest, Paics, Lix1l, Rpl7,
Paip2, Rpl6, Ddah1, Rps13-ps1, Ipo9, Mybl1, Hsp90ab1, Dpysl3, Gtf2i, Dclk2, Caprin1, Gnb1, Srsf6, Kpnb1, Myo1b, Serbp1, Gm10275, Rcn1, Arl2bp, Phldb1, Nisch, Ftl1, Ednrb, Fscn1, Dhx15,
Ywhaq, Cyfip2, Tmsb4x, Tbc1d14, Ets1, Ddx5, Kansl2, Maged1, Pcyox1, Rnf144a, Gm12918, Rhobtb3, Numa1, Lrp1, Tpm4, Nes, Rpl34-ps1, Rab6a, Celf1, Ppia, Ptma, Ube2l3, Mapk1ip1l, GM15662, Tia1,
Rpl22l1, Cdc42, Map2, Hnrnpd, Nedd4, Ppp2ca, Tsc22d1, Eif1ax, Sox6, Slc35b2, Rps27a, Gm10123, Usp7, Fabp7, Rev3l, Ptpro, Cnot6, Hp1bp3, Ssrp1, Ppp2r2b, Soat1, mt-Nd1, Hnrnpl, Timp3, Rps3,
Srrm2, Flnb, Btf3, Marcks, Arhgap35, Cdk4, Specc1, Cbx3, Ipo5, Nrep, Anapc1, 6820431F20Rik, Ogt, Cx3cl1, Eef1g, Syncrip, Rpsa, Rps9, Tuba1b, Wls, Chtf8, Pcdh10, Eif5a, Syt11, Ddx21,
mt-Co1, Zfp106, Rps15a, Tagln2, Dlst, Nap1l1, Ywhaz, Rps8, Rps19, Tcf25, Zfp266, Hnrnpa2b1, Arf4, Wscd1, Hspa9, Jam3, H3f3b, Serinc5, Rps2-ps10, Pdlim5, H3f3a, Fyttd1, Tspan7, Set, Eif3e,
Srsf2, Naca, Sh3bgrl, Galnt10, Smoc1, Nucks1, Slc38a1, Smarcc1, Srsf7, Dennd5a, Tspan14, Vcp, Wdr6, Rpl10, Wdr77, Fam168b, Anp32e, mt-Nd6, Fat1, Pou6f1, Kit, Actr2, Rpl39, Ddr1, Rplp0,
Ddx17, Ctnnb1, Immt, Cct4, Rps7-ps3, Glud1, Pafah1b1, Mrfap1, Ivns1abp, Rtn4, Bcan, Ppp2r1a, Notch1, Cbx5, Evi5l, Atat1, Wasf1, Sptbn1, Prkacb, Akr1a1, Acta2, 2810459M11Rik, Top2b, Tnk2, Rab14,
Npm1, Ssr3, Jpt1, Tbl1xr1, Ppfibp1, Hdgf, Eif4a1, mt-Co2, Tgfa, Eif4b, Glo1, Txn1, Rps10, Eif5, Eno1b, Setdb1, Prdx1, Suclg2, Rtn3, Gnai2

Study: GSE63804
